Organism: Homo sapiens
Source: Harmonizome dataset CM4AI KOLF21J CRISPRi Gene Perturbation Atlas
Set type: gene perturbation
Association: gene-gene perturbation associations by differential expression of gene A following perturbation of gene B
Measurement: gene expression by RNA-seq

Increased expression (274):
SLC6A4, MYBPC3, MRPL53, ATP8A1, SH2D6, CDKN2B, AADACL3, HSD3B7, TUBB1, OPRL1, MFAP4, RASSF10, RIMBP2, UPB1, MAP3K7CL, LRRTM1, ENTHD1, CD1D, NANOS2, RAX, HGF, ACVR1C, NCF1, TOMM20L, GPR20,
TAL2, MYOM2, VCX, ASGR2, OVCH1, LDHC, CSNK2A3, NMUR2, SPON2, PRDM1, PLA2G10, METTL21C, TMEM121, DLL4, CRH, FBLN7, SLC39A5, ADGB, NRROS, TRPV6, PTGER4, C1orf141, KIAA2012, OR51L1, KCNE4,
ACADL, DNAJC5B, LOC124903185, SPATA31C1, FMO2, PKD2L1, TAF9B, PDF, SLC2A7, BDKRB2, FOXC2, GRAP, TBX10, FRG2C, PNLIPRP2, ST6GALNAC2, CATSPERH, SPMAP1, OR56B2, STRIT1, H1-8, ALKAL1, SPATA46, H1-6, MT3,
KY, ABO, SLC22A8, ABCB11, OAS3, PCDHA7, IZUMO4, OR2A25, CYP26C1, FPR3, FPR1, FAM3D, TBX20, CFHR3, ERVFRD-1, WNT11, OR6C1, PGA5, C9, C7orf57, TCF23, CREB3L3, C1QTNF7, RUNX3, MSX2,
CATSPER4, OLAH, CFAP74, ITPKA, SCGB1A1, CIDEA, CHRFAM7A, SFRP5, KRT17, PMP2, FOXP2, PCDHGB4, KLK12, FZD1, PTGDS, FUT5, POTEI, PI3, PLCL1, ITGA10, SFRP4, TIGIT, CARD6, BCL2A1, GLYATL3,
CLIC2, KRT222, TBC1D10C, TRADD, CT45A10, SLC6A13, CRHR1, DRD3, PAGE2, APOC4, OR52K1, CTAGE9, RBMXL2, RNF112, PLA1A, RGSL1, EFCAB9, SLC22A24, UBQLNL, PPP1R14C, MUC13, TRIM50, MYLK2, IRX5, TGM6,
CD226, NRGN, ANXA1, SERPINB2, OR2C1, SYT5, FKBP1C, CXorf58, BOD1L2, NKPD1, DNAH8, LGALS12, TEX36, TMPRSS15, CASQ1, C7orf33, TMEM52B, PIK3R6, TRPM5, PRSS38, IBSP, TRPM1, CD28, IL10RA, SCNN1D,
CFI, ARAP2, SERTAD4, ZNF292, PRDM10, KIAA1614, CYP2C18, PIAS4, NEDD4L, SLC30A9, H2AC6, COMMD8, METTL25B, ZNF718, EMC10, CHCHD3, CLIC6, MAP4, SP1, SUMF2, MRFAP1L2, CRLF2, C20orf203, ZFP28, LCN2,
SGCZ, MYLK4, SOX30, GHRHR, GOLGA6L10, HOGA1, TCP11L2, RAI2, ACTA1, B3GNT4, SLC23A3, CD34, TSNARE1, PLXNB2, CEPT1, MTFMT, YPEL4, UTP4, MMP20, GABRA3, PLAA, OR2A7, CD79B, GPR146, BRICD5,
FGF23, SGCE, MOSPD2, TOX, PGCKA1, B3GNT7, C10orf95, TGFBR2, PPP2R2B, NAA15, NEDD8, PPP1R10, CDS1, SMC5, ABR, CD44, SCN5A, DTD2, ITGB1, LAMA2, NSD2, SPAG7, WNT3, PPP1CA, ERVH48-1,
CLIP2, SLC7A7, SEPTIN11, NRG3, TRAM1L1, GSDMB, ANAPC13, LAPTM4A, HP1BP3, APPBP2, GLCCI1, CACNA2D3, COMMD10, BTBD10, SIRT2, NBPF14, BAIAP2L2, NRXN3, FOXL2NB, CAMK2D, ZNF586, SLC35B1, PCDHGB7, RAB8B

Decreased expression (95):
APOA1 TOR4A CCDC102A TMEFF2 PAPPA2 KIF12 MROH5 UBE2QL1 ZNF404 GJD3 GLYCTK RNASEL CAMK1G LOC390937 PCDHA6 ABCG5 SERF1B SLC6A3 RASA4B IMPG2 FBXO40 ZGLP1 ZNF750 FGF20 PIERCE2
TAFA3 TMT1B C17orf114 ANKRD42-DT VSTM2A HCK PROC IGSF23 ACBD7 LPIN3 TNK1 HAAO SLC7A10 PPM1M SLC61A1 TRMT13 MTF2 AGBL3 CHST12 NEIL1 STOX2 NALF1 TFB1M TCEAL2 RYR3
MASP2 RBPJL MRPS15 TCF24 PLIN5 F13A1 PCDHGA1 AHSP LAG3 DIABLO PKHD1 SERTAD3 PRKRIP1 PLA2G4B SIRT1 METTL3 USB1 WDR5 SLC24A1 PLXNA3 USP35 FCGR2A PRUNE2 CLEC2D TMEM37
EEF1AKMT1 C19orf85 CR2 ZNF628 NOTCH2 CRY1 ADI1 SDR39U1 PROS1 NTN4 ZNF18 SAMD13 TAF9 ZNF354C AR RPL10 MFAP3L C14orf39 IPMK NBDY

Gene list: RDM1
RAD52 motif containing 1. This gene encodes a protein involved in the cellular response to cisplatin, a drug commonly used in chemotherapy. The protein encoded by this gene contains two motifs: a motif found in RAD52, a protein that functions in DNA double-strand breaks and homologous recombination, and an RNA recognition motif (RRM) that is not found in RAD52. The RAD52 motif region in RAD52 is important for protein function and may be involved in DNA binding or oligomerization. Alternatively spliced transcript variants encoding different isoforms have been reported. [provided by RefSeq, Jul 2008] (NCBI Entrez Gene Database, 201299)
